Gene set: HAVCR2
Species: Homo sapiens
Database: Harmonizome dataset LINCS L1000 CMAP CRISPR Knockout Consensus Signatures
Description: hepatitis A virus cellular receptor 2. The protein encoded by this gene belongs to the immunoglobulin superfamily, and TIM family of proteins. CD4-positive T helper lymphocytes can be divided into types 1 (Th1) and 2 (Th2) on the basis of their cytokine secretion patterns. Th1 cells are involved in cell-mediated immunity to intracellular pathogens and delayed-type hypersensitivity reactions, whereas, Th2 cells are involved in the control of extracellular helminthic infections and the promotion of atopic and allergic diseases. This protein is a Th1-specific cell surface protein that regulates macrophage activation, and inhibits Th1-mediated auto- and alloimmune responses, and promotes immunological tolerance. [provided by RefSeq, Sep 2011] (NCBI Entrez Gene Database, 84868)
Link: https://ncbi.nlm.nih.gov/gene/84868
Set type: gene perturbation
Association: gene-gene associations by differential expression of gene A following perturbation of gene B
Measurement: gene expression by L1000 assay

Increased expression (250):
EFNB2, DLK1, FABP5, POLE2, TPM4, CPVL, HMGB2, CCNA2, FABP7, COG7, TMEM14B, THBS1, RPA3, SNRPG, AMD1, PEG3, IFITM3, CETN2, DLGAP5, CDKN3, WASHC4, EXOC5, IMPA2, EIF1AY, GINS2,
NUDT21, SPON1, ASNSD1, DEK, GAS1, KLK8, TYRP1, CRABP2, CKS2, B3GNT2, ITGAE, CDCA4, SPARC, MRS2, MAD2L1, MAGT1, GASK1B, S100A9, NPR3, BIRC5, GCA, HOPX, FRZB, SUMO3, PTTG1,
DOK5, RPS5, FST, CAPZA2, IFITM1, SLC16A1, F2R, TMEM38B, THOC7, DPYSL2, GET1, SLC5A6, HAT1, SSBP2, SIVA1, SKIC8, CLEC2B, PSIP1, RDX, PIMREG, PITX3, TIMM8B, S100A8, CEP15, ENC1,
MLF1, NUSAP1, CDC20, IFITM2, MCUB, NDUFB6, ARMCX2, SPINK5, LSM2, MDFIC, H2AX, GINS1, RBM3, LRIG1, TAF9B, TXNDC9, COMMD10, RGS4, MSMO1, CCNE2, VBP1, RNF144A, LRRC17, RCN2, KDM5D,
HTRA1, NCK1, TRMT2B, DCK, UBE2E1, PSMD10, BCL11A, EVI2A, ATP5MJ, CXCL14, FAR2, SDC2, S100A7, COPS4, CD52, LY86, ESR1, SDHD, CDC42, TSPAN6, HIGD1A, WWTR1, CEP55, SLC25A14, C1QBP,
NUP37, SERPINF1, LITAF, PPP2R3C, NREP, CD48, COQ2, NDUFAB1, COX7B, TCEAL1, RNASE6, GUCY1B1, RPP40, ARMCX1, THAP12, SKP1, CCNG1, SLC25A24, DNTT, SNRPD1, GNG10, RNASEH2A, SRSF3, FXYD6, CTNNAL1,
CGRRF1, GTPBP8, B3GNT1, MRPL48, LOX, ESD, PDLIM1, DDX3Y, SEC23A, MARCKS, RMI1, UBE2N, LYRM4, HPF1, ATP5F1C, RNASE1, RAB23, LST1, CD59, XPO1, CASP1, PRR5L, RRM1, SEPHS1, COMMD8,
GLO1, ELAVL1, TMEM14A, FZD1, NR1D2, COL1A2, PAK1IP1, ACTL6A, CDS1, PIGC, PIN1, OLFML3, GEMIN2, ME2, TCF21, MARCHF7, CRNKL1, ANKS1B, GDI2, GPX1, MEN1, RPL26L1, CD300A, ABHD10, CDK1,
KCTD20, SRPX2, TRMT5, ATP6V1D, SRSF1, ARPC5, ARPC3, AK4, PI3, NPM3, BMP4, TGFBR2, IDI1, UBE2C, DHCR7, LARS1, PCLAF, NIP7, FAM162A, SLIRP, CA14, SPIN1, AUTS2, ITGA4, PEX2,
TEX10, ENO2, LYZ, NHS, CTNNB1, MEIS2, HSDL2, CLEC4A, MEIS1, TMEM106C, ADH5, RAB25, ATP5MG, POLB, MEF2C, ARL3, SLC2A3, EIF4E, ATRAID, CD200, MAT2B, MYNN, NETO2, IFT46, PDSS1

Decreased expression (248):
DNAJA3, HSPA1A, MAGEA3, KRT7, CDKN1A, KRT17, SLC38A1, PLAAT3, LAMB3, KRT14, MET, CXCL9, IL32, NEAT1, POU2AF1, WARS1, CHAC1, SDC4, MGLL, EEF1A2, TIMP1, DUSP5, MT1G, PLXNB2, MT1X,
KYNU, MMP7, SPRED2, MVP, VAMP1, ASS1, MAGEA12, TNFRSF10B, CHST2, SMAD3, ADCY1, TNFAIP2, CTSA, ABCC3, LAMC2, HMOX1, ITGA3, ASNS, C4BPA, BIK, SERPINA1, APOD, TAP1, DMTF1, BTG2,
RBM34, RXYLT1, RELB, GBP2, TPD52L1, STC2, XPO7, FGB, TM4SF4, G0S2, SERPINB5, GAREM1, CXCL13, PLXND1, ITGB4, MICAL2, FKBP11, APOL1, TGM2, GABARAPL1, PTGS2, MT1H, CDC34, MICALL2, AZU1,
TGFBI, CADM1, SLC2A6, SGK1, MYC, AMIGO2, PIEZO1, MAGEA1, ABCC1, MT1M, CXCL10, JCHAIN, TIPARP, MAGEA4, LY6E, SLC75A1, SLC20A1, MT1F, FGG, ADRM1, XIC, IGF2R, RABEP2, SOX9, F5,
AIM2, KCNJ16, EPHA2, DNAJB2, ACTN4, MT1E, CYBA, POLDIP2, SEC14L1, HGF, TRIO, CRP, CHD4, CEBPB, MT1HL1, PLPP2, NCOR2, LTBP2, WDR45, STEAP3, PRAME, CCL19, AGR2, BTG1, EIF5B,
HIP1R, PRKCSH, INHBE, EFNA1, PKD1P1, IGF1R, DNAJC12, LAMA5, BIRC3, OS9, MGRN1, LY75, GADD45A, CTH, LINC00623, TRIB1, FADS3, CA2, TPP1, RAP1GAP2, RRAD, MFAP3L, CTSL, SPATA20, PSCA,
INPP4B, GRINA, STX4, SIL1, STXBP2, PRKCA, PDE10A, UBR4, PFKFB3, CUX1, MITF, CD38, FNDC3B, NDUFV1, AGRN, MTUS1, ACADVL, SEC24C, LRP4, OFD1, JUNB, TNFRSF17, ELANE, PARP12, CRISP3,
HCRT, FUCA1, UGT2B28, MXI1, CLDN1, AP3D1, BSG, LEF1, GPR87, SIK1, SEL1L3, AKAP9, SMC1A, FAM13A, SLC30A1, ABHD4, HGD, ENTPD4, CDIPT, NIT1, TXLNA, TNIP1, DST, UGT2B4, ZGPAT,
MYRF, MARCHF6, UCP2, ZYX, UTP3, GPR137B, SLC2A1, AKR1C1, ZNF281, CD70, TXNRD1, CD40, NT5E, PLOD3, ALDH8A1, SLC35D1, IGSF3, BRD4, MYO10, MXD4, COMT, WDR13, HSPB8, AXL, MBNL2,
FDXR, PAEP, MUC5B, CX3CL1, INPP1, ALOX5, GOLGA8A, CYP3A5, IL6, SF3B2, CFB, UBA1, PGGHG, MAPKAPK2, NFE2L1, CCND3, C3, MACO1, NBPF10, FEZ1, FN1, CHPF2, COCH
